Perturbed factor: HOXB7 (DataSet_01_169)
Species: Homo sapiens
Database: KnockTF
Method: differential expression after knockdown or knockout of a transcription factor or cofactor; direction is not given

Most changed genes, in the source's order (500):
LOC729177, GDF10, LOC154449, CXorf65, KAAG1, COL21A1, ARAP2, LOC440117, LOC285045, LCP1, HOXB7, SACK1C, NR1H4, GDPD2, FNDC11, PXDNL, FAM228A, HLA-DRB6, NHERF4, VSX2, GIMAP6, TNP1, HTRA4, SACK1B, SCN10A,
MYT1L, MT1DP, SNX32, MSS51, IL15, FGF2, MMP16, NCKAP1L, TMEM273, WNT5A, ALDH1A2, SLITRK5, MYOZ2, SOHLH1, MLC1, OR5K1, SST, RPE65, S1PR1, CA10, C1QTNF8, TDO2, EVC, CRYGC, PTPN7,
GRAP2, GPR156, TMEM51-AS1, NAP1L5, TEKT3, SLC41A2, LOC255167, SYNPR, SPART, LSMEM2, CDRT15, WNT4, ZFHX4, KASH5, ADRA2B, IGFL3, FCER2, LOC339788, GDAP1, SOX11, TFAP2B, OR5B21, LANCL2, RFPL2, GDF6,
C1orf94, ACTC1, CFAP97D1, GNGT2, SMYD1, AQP4-AS1, MRS2P2, PPP1R42, HOXD4, CDH20, PAK6-AS1, C16orf82, LHX5, ARL14, ACSM4, GTSF1, ANKRD2, MYO18B, RLN1, SYT4, LOC100192379, CYP2C9, FAM157A, PRNT, GARIN3,
MUC21, ZNF542P, SLC9A3, TAL1, THRSP, IFI27, RADIL, LOC647107, HOXC9, LRRC4C, CDSN, CFAP20DC, LOC126536, TWIST2, OR52W1, DTX4, HCAR3, LOC400891, ZFP37, RBMXL2, LOC400804, LINC03040, ELMOD1, RBM11, LOC645431,
TREML3P, SLC47A2, FAM107A, CYP11B1, TMEM229A, PP2D1, WNT2, CPVL, POM121L9P, CARTPT, TECTA, OR5K4, HEY1, UGT2B4, IL33R, SPMIP3, HPGD, KRT79, ST20-AS1, ZNF205-AS1, RAB33B, SPATA31H1, SNX22, SNORA28, FGD3,
TPSAB1, ST6GALNAC2, NEBL, SPATA19, ACKR5, TMEM139, NRARP, RFX4, HSPA12B, CCL16, SLC44A3, PDPN, ACVR2A, SIGLEC12, JAKMIP2, C1QTNF4, LCN2, LOC154761, EPHA1, PTPRM, FAM209B, UROC1, APBA1, LOC283143, LMCD1,
CCDC81, SCARA5, ANKRD6, RNF186, CGNL1, HOXC8, CLIC3, ARSI, BSPRY, CILP, FPR1, GAS7, MYO1G, SLC13A3, OIT3, GNAT1, SLC9A9, DEFA3, ALG10, LOC390705, ACSL6, TRPC7, SERPINB10, HHIP, ARL10,
DHRS7C, LOXL1, KRT27, OR4N4, LOC100192378, CYP7B1, CCDC27, SLC13A5, CYP26B1, LOC643733, ALKAL2, DDI1, CDRT4, NOSTRIN, SLPI, MYF6, SYT16, KRTAP1-1, AQP4, STARD4, MBD5, LOC144742, FOXD3, IGSF11, NBPF7P,
TNFSF15, DOK7, TMEM132E, NPSR1, RAB26, TMEM200B, PLEKHA6, DYNLT5, HBE1, MYT1, SLC19A4P, ITPRID1, LOC728392, PRG4, EPO, OLFM3, ATP6V1E2, VN1R5, PM20D2, ZCCHC10, MXRA8, CFAP276, SMPDL3A, SLC4A4, FAM209A,
B3GALT2, IL9, LILRB5, FOLH1, S1PR3, PON1, IL2RA, BEND6, PWWP2A, AIFM3, FRRS1L, KCNG1, CH25H, RCAN2, ANXA8L1, CCN3, CXorf58, CRYBB1, SLC39A2, DMRTA2, LOC146481, RAD51B, CXCL17, SUSD5, TMEM64,
CFAP47, TLX1, SLC4A5, TTLL2, PRRX1, SDR42E1, LOC730159, ABCA6, TAS2R41, CBLN3, PRPH2, RASGRF2, GPX7, AVPR2, RCSD1, MYO15A, DDC, SPON1, STON2, PDIA2, RALGAPA2, ENO3, TRIM67, LOC415056, LOC642597,
FBXO39, LOC100240734, RAPGEF5, SDR9C7, SI, KCNN3, TRIL, PRR23A, RIMBP2, SLCO4C1, ADRA1B, CCBE1, NAIP, LOC145845, IQCF1, ZNF518B, LOC731779, EPPIN, LINC02903, THNSL2, SCARNA1, OR7G1, ZNF829, SSH3, C3orf36,
ZNF22, MEPE, CD22, RBP4, ARG1, TBC1D3G, NMRAL2P, TCF4, DEFB136, GARIN6, ZNF853, LORICRIN, CLIP3, PTN, LGMN, LY6D, SLC44A1, CNR1, IL26, PKD1L1, UGT2B7, ASPA, CATSPER3, ZBBX, LINC00921,
PPM1H, PIK3R5, ZNF827, MOV10L1, CAPSL, KCNJ9, NANOS3, LOC92973, CSMD1, OXGR1, CDH2, HOXC12, CGA, CHRNA9, GAPDHS, FAM47E, ATP10A, KLHDC9, IL22, AGTR1, RTL1, TMEM244, TNS4, FAM167A-AS1, ARSJ,
TNFSF10, PHC1, PGR, PAQR6, DDAH2, MYL2, NUTM1, PRDM16-DT, OR10H1, KHK, HYI, TRIML2, TIFA, LOC257358, CHL1, OTOR, SNORA58, FLJ39080, NIPSNAP3B, EDN2, PALM2AKAP2, ADAM7, CD38, SERPINB13, CFAP141,
ENPP7, C12orf71, MGLL, LRIT2, ADPRHL1, CCDC42, ADAMTS12, ALDH8A1, HUS1B, FCGR2C, CLDN5, KANSL1L, ELF3, CPA1, FAM43B, ACSL3, NKX3-2, OTX2, NAA38, C22orf31, TSPAN1, MPZL3, STYXL2, LHX3, NRSN1,
GSAP, NHS, ARNT, HJV, TNKS2, MTHFD2, VIPR1, TMEM81, GJA8, PLD4, APOBR, ARMC12, ADGRG5, TEX44, DACT2, CXCR5, IGFBP4, APOBEC3H, IL17RB, LRRC25, TENM1, ATP2A3, TC2N, PTGFRN, ALDH3A1,
SYT17, MAT2B, TERF2IP, PDE5A, LTF, JPH1, CDC42BPG, MEX3B, RS1, TCAIM, KCNB1, SOBP, SAA1, DRC1, CD3E, SERPINB5, ZCCHC13, SLC24A3, C4orf51, C3orf62, LOC222699, RRAGB, LOC90586, INSIG1, AMT,
HAUS3, UBASH3A, SEMA5B, RERGL, FBXO2, GPR17, PTAR1, SIGLEC11, NEUROD2, QPCTL, CCDC38, CFHR2, CLVS2, KCNK10, DEFB122, CCL18, REDIC1, LAMB2, GAL3ST3, CYP27B1, TPSD1, SLAMF6, RASGEF1B, KRT16, EFHD1
